# CPC015 A375 6H-pha 665752-10.0

Organism: Homo sapiens
Source: Enrichr library LINCS L1000 Chem Pert
Set type: genes differentially expressed after treatment with a drug or compound
Resource: https://clue.io/

Up-regulated or higher (145):
GYS1, ARHGAP22, PHKB, ATP1A1, DNAH9, ZNF768, DICER1, CARMIL1, PIGF, HNF4G, KIF5B, CAV1, BRD3OS, TAF4, TBC1D1, DKK3, LEPR, CD44, NR3C1, DDX28, APBA1, ABI2, NOX4, CCL25, EPOR,
NQO2, SYTL2, CCDC106, DYNC1LI2, RPA1, CAPG, CDC20, REEP4, RAC2, CACNG5, NR0B1, HUS1, NPM1, ASPN, ZWINT, TM4SF1, UBE2C, ABHD2, PSIP1, VARS1, ADAMTS8, EDEM3, ALDH3A2, KCNQ2, AKR1C2,
COIL, EMC7, CDC14A, CREB1, NOTCH1, SFRP1, AASS, ATXN10, ARHGAP19, ARID5B, HSD17B11, ENDOU, ZXDC, PRR14, CCKAR, CD244, LSM14A, PTK2B, DMWD, MLN, AQP1, DNMT3L, TG, CYP51A1, CERS4,
RAP1GAP, DHRS7, HAVCR1, APOE, CMAS, CLDN7, CEP76, BBS9, CAPRIN1, ZXDB, CAV2, ADAMTS7, OGFRL1, JPT2, IL27RA, CRBN, PPFIBP2, GAPDH, EPB41L3, IGHM, ARHGEF3, APOOL, IL17RC, HLF, ZWILCH,
FFAR2, NRF1, SMC1A, FZD3, MARS1, BTF3P11, TAOK2, DNMT1, OR10J1, ZNF148, ATP5F1D, KAT2B, LDLRAP1, RNF34, DDX31, REEP5, CPD, CALU, AGO2, FDFT1, PRNP, DTNA, HOMER2, TAX1BP1, PLCE1,
LAMA2, TCF21, NPEPL1, BCR, AP2S1, LAP3, ADH5, DAPK1, PAX8, GFAP, CEP290, RGS9, PTGDR, AOX1, RREB1, DCAF11, NR0B2, GTF2H2B, INVS, SHTN1

Down-regulated or lower (68):
- ADCY2 (adenylate cyclase 2)
- ADGRB3 (adhesion G protein-coupled receptor B3)
- AKR1C1 (aldo-keto reductase family 1 member C1)
- AP1S1 (adaptor related protein complex 1 subunit sigma 1)
- APOC4 (apolipoprotein C4)
- ARHGAP25 (Rho GTPase activating protein 25)
- ARMH3 (armadillo like helical domain containing 3)
- ASGR2 (asialoglycoprotein receptor 2)
- ASH1L (ASH1 like histone lysine methyltransferase)
- ATF7IP (activating transcription factor 7 interacting protein)
- B4GALT3 (beta-1,4-galactosyltransferase 3)
- BABAM2 (BRISC and BRCA1 A complex member 2)
- BCAT1 (branched chain amino acid transaminase 1)
- BCL7A (BAF chromatin remodeling complex subunit BCL7A)
- BRCA2 (BRCA2 DNA repair associated)
- CAPRIN1 (cell cycle associated protein 1)
- CASKIN2 (CASK interacting protein 2)
- CD8B (CD8 subunit beta)
- CEBPE (CCAAT enhancer binding protein epsilon)
- CEP135 (centrosomal protein 135)
- CEP85 (centrosomal protein 85)
- CIB2 (calcium and integrin binding family member 2)
- COL10A1 (collagen type X alpha 1 chain)
- CPNE6 (copine 6)
- CTNNA1 (catenin alpha 1)
- CTSE (cathepsin E)
- CYP1A1 (cytochrome P450 family 1 subfamily A member 1)
- DAXX (death domain associated protein)
- DCTN3 (dynactin subunit 3)
- DDR1 (discoidin domain receptor tyrosine kinase 1)
- DHRS2 (dehydrogenase/reductase 2)
- DLGAP1 (DLG associated protein 1)
- DSG2 (desmoglein 2)
- EGFR (epidermal growth factor receptor)
- EPB41L1 (erythrocyte membrane protein band 4.1 like 1)
- ERBB2 (erb-b2 receptor tyrosine kinase 2)
- ERN1 (endoplasmic reticulum to nucleus signaling 1)
- EVA1B (eva-1 homolog B)
- FEZ2 (fasciculation and elongation protein zeta 2)
- FGA (fibrinogen alpha chain)
- GALNT1 (polypeptide N-acetylgalactosaminyltransferase 1)
- GIT2 (GIT ArfGAP 2)
- GP2 (glycoprotein 2)
- GUK1 (guanylate kinase 1)
- HLA-DMA (major histocompatibility complex, class II, DM alpha)
- HSPA1A (heat shock protein family A (Hsp70) member 1A)
- LINC00574 (long independently transcribed non-coding RNA 574)
- LINC01565 (long independently transcribed non-coding RNA 1565)
- LSR (lipolysis stimulated lipoprotein receptor)
- MAPKAPK5 (MAPK activated protein kinase 5)
- MELK (maternal embryonic leucine zipper kinase)
- NGRN (neugrin, neurite outgrowth associated)
- NMT1 (N-myristoyltransferase 1)
- OXCT1 (3-oxoacid CoA-transferase 1)
- POP4 (POP4 ribonuclease P/MRP subunit)
- PPIG (peptidylprolyl isomerase G)
- PTK2 (protein tyrosine kinase 2)
- RAB27A (RAB27A, member RAS oncogene family)
- RACK1 (receptor for activated C kinase 1)
- RADX (RPA1 related single stranded DNA binding protein, X-linked)
- STAT5B (signal transducer and activator of transcription 5B)
- TGFBR2 (transforming growth factor beta receptor 2)
- TIMM17B (translocase of inner mitochondrial membrane 17B)
- TNFRSF4 (TNF receptor superfamily member 4)
- WDR26 (WD repeat domain 26)
- ZSCAN12 (zinc finger and SCAN domain containing 12)
- ZSCAN16 (zinc finger and SCAN domain containing 16)
- ZYX (zyxin)
